Salicylic acid_SW1417
Homo sapiens, Harmonizome dataset Tahoe Therapeutics Tahoe 100M Perturbation Atlas

Salicylic acid perturbation in SW1417 cell line (Tahoe Therapeutics)

Set type: drug perturbation
Association: gene-drug perturbation associations by differential expression of gene following drug perturbation
Measurement: gene expression by RNA-seq

Increased expression (100):
ABTB2, HSPA8, PLEC, INTS6, MGAT5, APLP2, EXT1, PPP6R3, SPTBN1, FAT1, PPP1R15A, CEMIP2, MYH9, CTBP2, USP9X, EZH2, HIVEP2, FNDC3B, SND1, CEMIP, HSPA5, DYNC1H1, HSP90B1, HNRNPA2B1, EPS8,
KMT2C, HUWE1, DSPP, SAMD4A, PTPRN2, GOLGB1, HDLBP, SMAD3, CTNNA1, ZSWIM6, HYOU1, ARHGEF12, AKAP13, CNOT1, NCOA3, UBR5, COG5, GFPT1, CUL3, BIRC6, DNAJC3, SPTAN1, EIF4A2, YAP1, FAM107B,
MED13L, PDLIM5, AHCYL2, CANX, TUFT1, TMF1, PDIA5, MAGI3, ANKRD11, HSP90AB1, PIK3R3, IFRD1, DNAJB6, CRIM1, POLR2A, EEF1G, SHB, RALGAPB, TTC3, HNRNPH1, OGT, AFDN, GIGYF2, PPP1R13B, ARHGAP26,
SEL1L, NEBL, SUCO, PSME4, AGAP1, PTK2, COG6, ZFAND3, ZNF638, KDM4C, TRIP12, PTGES2, HKDC1, EIF2AK3, NEDD4L, USP47, CBFA2T2, TLN1, ADAM19, NBAS, OSBPL10, RBM39, FMNL2, EGFR, TANC1

Decreased expression (100):
- PTMA (prothymosin alpha)
- PABPC1 (poly(A) binding protein cytoplasmic 1)
- FTL (ferritin light chain)
- GAPDH (glyceraldehyde-3-phosphate dehydrogenase)
- TMSB10 (thymosin beta 10)
- MACC1 (MET transcriptional regulator MACC1)
- LOC102724023 (glutamine amidotransferase class 1 domain containing 3B)
- RPS21 (ribosomal protein S21)
- TPT1 (tumor protein, translationally-controlled 1)
- RPL12 (ribosomal protein L12)
- RPL35A (ribosomal protein L35a)
- KRT18 (keratin 18)
- B2M (beta-2-microglobulin)
- GPRC5A (G protein-coupled receptor class C group 5 member A)
- HSP90AA1 (heat shock protein 90 alpha family class A member 1)
- PERP (p53 apoptosis effector related to PMP22)
- S100A6 (S100 calcium binding protein A6)
- RPLP1 (ribosomal protein lateral stalk subunit P1)
- ZMYND8 (zinc finger MYND-type containing 8)
- PPDPF (pancreatic progenitor cell differentiation and proliferation factor)
- RPLP0 (ribosomal protein lateral stalk subunit P0)
- CBX3 (chromobox 3)
- EIF1 (eukaryotic translation initiation factor 1)
- NUCKS1 (nuclear casein kinase and cyclin dependent kinase substrate 1)
- CCND1 (cyclin D1)
- EGR1 (early growth response 1)
- RPS6 (ribosomal protein S6)
- RPL18 (ribosomal protein L18)
- BCL2L1 (BCL2 like 1)
- RPS24 (ribosomal protein S24)
- YWHAB (tyrosine 3-monooxygenase/tryptophan 5-monooxygenase activation protein beta)
- CST3 (cystatin C)
- TMEM123 (transmembrane protein 123)
- EPCAM (epithelial cell adhesion molecule)
- S100A10 (S100 calcium binding protein A10)
- KRT19 (keratin 19)
- CALM2 (calmodulin 2)
- RPS13 (ribosomal protein S13)
- KRT8 (keratin 8)
- RPL32 (ribosomal protein L32)
- SOX4 (SRY-box transcription factor 4)
- MYL12B (myosin light chain 12B)
- GSTP1 (glutathione S-transferase pi 1)
- IFITM1 (interferon induced transmembrane protein 1)
- PSMA7 (proteasome 20S subunit alpha 7)
- HMGA1 (high mobility group AT-hook 1)
- RPL8 (ribosomal protein L8)
- H1-0 (H1.0 linker histone)
- TAF1D (TATA-box binding protein associated factor, RNA polymerase I subunit D)
- RPL23 (ribosomal protein L23)
- SLC38A1 (solute carrier family 38 member 1)
- RPS8 (ribosomal protein S8)
- TMSB4X (thymosin beta 4 X-linked)
- MAML2 (mastermind like transcriptional coactivator 2)
- SNX9 (sorting nexin 9)
- RAB7A (RAB7A, member RAS oncogene family)
- DEK (DEK proto-oncogene)
- RPLP2 (ribosomal protein lateral stalk subunit P2)
- TAX1BP1 (Tax1 binding protein 1)
- HLA-A (major histocompatibility complex, class I, A)
- MKI67 (marker of proliferation Ki-67)
- RPL36A (ribosomal protein L36a)
- SMC4 (structural maintenance of chromosomes 4)
- RPS5 (ribosomal protein S5)
- MX2 (MX dynamin like GTPase 2)
- TOP2A (DNA topoisomerase II alpha)
- RPL34 (ribosomal protein L34)
- IFIH1 (interferon induced with helicase C domain 1)
- EDN1 (endothelin 1)
- FTH1 (ferritin heavy chain 1)
- RPL28 (ribosomal protein L28)
- RPS25 (ribosomal protein S25)
- SERPINE2 (serpin family E member 2)
- RPS19 (ribosomal protein S19)
- CLDN4 (claudin 4)
- RPL26 (ribosomal protein L26)
- CALM1 (calmodulin 1)
- ARL6IP1 (ARL6 interacting reticulophagy regulator 1)
- EHBP1 (EH domain binding protein 1)
- ADNP (activity dependent neuroprotector homeobox)
- IMMP2L (inner mitochondrial membrane peptidase subunit 2)
- RPL31 (ribosomal protein L31)
- FRMD5 (FERM domain containing 5)
- ATP5F1E (ATP synthase F1 subunit epsilon)
- MYOF (myoferlin)
- RPL15 (ribosomal protein L15)
- RPL11 (ribosomal protein L11)
- IFI6 (interferon alpha inducible protein 6)
- THOC2 (THO complex subunit 2)
- IER3 (immediate early response 3)
- PLAUR (plasminogen activator, urokinase receptor)
- ID1 (inhibitor of DNA binding 1)
- UBE2V1 (ubiquitin conjugating enzyme E2 V1)
- ZFP36L1 (ZFP36 like 1 zinc finger CCCH-type)
- PLSCR1 (phospholipid scramblase 1)
- SCD (stearoyl-CoA desaturase)
- GNAS (GNAS complex locus)
- RPS14 (ribosomal protein S14)
- ROCK2 (Rho associated coiled-coil containing protein kinase 2)
- KLF6 (KLF transcription factor 6)
